CPC006 HCT116 6H-zm 336372-102.71
Homo sapiens, Enrichr library LINCS L1000 Chem Pert

Set type: genes differentially expressed after treatment with a drug or compound
Resource: https://clue.io/

Up-regulated or higher (102):
ACKR4, ACTG1, ADCY2, ADCY9, ADH5, ALG8, AP1M2, AP3B1, APC, APMAP, ASGR2, ASMTL, ATAD2, AURKA, BBIP1, BICD1, CALM1, CALU, CBLL1, CCND2, CD27, CD80, CDADC1, CDC14B, CEP72,
CIB2, CLEC4A, CNKSR1, COCH, COLQ, COQ8A, CTSS, CUL4A, DCLK1, DGCR11, DGCR6L, DICER1, DMP1, DNAH17, DNAJC4, DR1, DTL, DTX3, EDA, EHD2, EIF1AX, ENPP1, EPS15, EVX1, FBXO11,
FERMT2, FLJ21369, FOSL1, GABRP, GDF3, HHEX, HLA-DRA, HNRNPA3, HSPH1, HTR5A, HTT, IER3IP1, IGF1R, IL27RA, ISYNA1, ITGA7, JUN, LMO4, LPCAT4, MAPRE3, MARF1, MNAT1, MPC2, NAV2, NOX4,
NPM1, NPRL3, NSUN6, NUP214, POLG2, PPCDC, PRB1, PRDM16, PRDX6, PSMG1, RTN3, SIRT3, SKP1, SNCA, ST8SIA3, STIMATE, TAF1D, TAOK2, TM4SF1, TMEM132A, TMEM230, WDR26, ZNF586, ZSCAN5A, ZSWIM1,
ZWILCH, ZWINT

Down-regulated or lower (84):
EED, SOX11, CHRNG, LINC00588, ZNF93, ZPBP, CLPTM1, SINHCAF, ABHD2, ZSCAN16, AMPH, CCND3, ZSCAN12, ARHGAP28, DPP6, LAMB4, SLC26A1, GABRR2, CDC45, CSRP2, NUDT7, AMDHD2, CCR9, RFX5, GGTLC2,
AJAP1, LINC01565, MRPL19, ZRSR2, C2orf68, IFNA2, APOO, ITGA2B, HCG4B, FOXO1, ZNHIT1, TGFB3, ANKRD10, ZP2, LOC100499177, ZNF862, HLA-DMA, QTGAL, FOXA2, ZNF84, AQP1, DDIT4, KAZALD1, EDEM3, MMP1,
ZNRF4, FXYD5, SPEN, ADAMTS2, CIDEB, SH3BP5, FAM13A, CA4, CBFA2T2, ADAM12, DYNC1I1, HAVCR1, JPT2, ZYX, FAT4, HLA-DRA, ZZEF1, KAT6A, FBN1, CARMIL1, FHL2, AUH, RUVBL1, AKR1B1, ZNF839,
GTF2E2, HDAC6, BPESC1, DTNA, POLR1HASP, CEACAM1, ATP5F1D, ALX3, ACTL7A
